# BRD-K44402256

Organism: Homo sapiens
Source: Harmonizome dataset LINCS L1000 CMAP Chemical Perturbation Consensus Signatures
Set type: small molecule perturbation
Association: gene-small molecule associations by differential expression of gene following small molecule perturbation
Measurement: gene expression by L1000 assay

Increased expression (190):
UBL3, CLDN4, APBA2, BASP1, CAPN10, MAL, SIK3, CSGALNACT1, GPRC5C, SOX13, CHN2, IQSEC1, SLC25A13, LYPD3, BACE2, PARN, KAZN, SIDT2, ALMS1, ADGRE5, TOM1, MXRA8, KIF5C, TBC1D1, ATAT1,
HGSNAT, TNMD, HSP90B2P, MOK, CROCC, CD247, PLXND1, RHBDF1, CDK19, AGPAT4, SIN3B, NKX3-1, COL5A2, STK25, SPOCK1, S100A12, NOTCH3, ITPK1, NINL, CUL7, EML3, CRNN, PRKCZ, PF4, PMEL,
WDR19, ITGB5, MAP6D1, MAD1L1, DCT, HES1, PPFIBP2, PRKX, SNCA, CD14, NCOA1, COCH, OPLAH, ELN, SYNE1, USP3, TBC1D22A, CCDC92, COBL, NELL2, PLBD1, COL18A1, FBXO7, SNHG32, PIGB,
FOXN1, XPO6, HBQ1, COMP, TTLL1, GTF3C1, NSUN5, PDS5B, RNF144A, NID2, SLC7A7, SLC37A1, GMDS, PLEKHM2, TPD52, CPVL, HOOK2, CTNNBIP1, BACH2, CD2AP, PLXNA3, COL2A1, BCL7A, HERC1, TMEM127,
S100P, SH3TC1, TCF7L1, ZNF37BP, POMT1, HK1, RASA1, PARP12, DOCK9, MNT, NUDT4, GDPD5, TCF25, LETMD1, LTA4H, NLRP2, ZNF142, CLSTN1, TBL1X, SHTN1, METTL9, TLE2, LHPP, ZDHHC18, AGAP1,
APBB3, HDLBP, NELFE, PLEKHA5, COL5A3, CDA, ADCY2, TMPRSS15, TNIP1, SCLY, TCF7L2, HIC2, DGKD, FOLH1B, SKI, PHF1, MIOS, COL6A2, MPRIP, COL4A2, ZIC1, TBL2, CHD7, SPON2, CRISPLD2,
TALDO1, LSR, ARHGAP6, GTF2IRD1, KLC2, TPCN1, LOXL2, GAS7, H2BC21, KLK3, TPM1, EZH1, ALX1, TENM1, ABCC10, GYG2, ZSCAN18, CAPN3, ABL1, FSTL1, BRD9, ZNF668, MAP4K4, ZNF467, ZBTB7B,
LEF1, CAMTA1, CHST15, SBF1, TYRO3, MYH7B, ACTR3B, URB1, ATIC, THBS4, GFOD3P, CA10, PHB2, EPB41L2, KIF1B

Decreased expression (278):
ADH1B VEZT KCNJ5 GTF2H3 C7 STAP2 LRRC37A3 PKD1L1-AS1 PROX1 LAMA3 KLHL29 CHD2 CYP17A1 IL3RA TASL PLA2G1B PHC3 INSL5 BPNT1 CLDN8 ILF2 WDR76 RALGPS2 ZNF44 FLCN
MBTD1 ADAM17 EFNB1 RAB14 MRPL39 POLR1B GUSBP3 GATC DDX3Y TNFRSF10D GNL3L ABHD18 ALPK1 MRPL13 DCXR PRRC1 TDRD1 ZNF23 DSCC1 CFAP70 PPP1R12B JAM2 TAAR5 ARL2BP F2RL3
AQP8 APAF1 GINS4 CNIH4 HNRNPC ST7L DBF4B SYK XRCC2 RBBP5 NDUFAF5 ACTR10 ZNF286A CYP11B1 SNRPN ZSCAN9 CEPT1 RBPJL XIAP GDAP2 AIPL1 RARRES2 F8 MS4A12 STK4
PHAF1 NR5A2 HSD3B2 MRAP DAPP1 CLN8 TMEM47 CPB1 HSD17B2 CYP21A2 CCL8 TSHZ2 MED6 SIRT4 TAS2R4 OXTR FPGT SLC6A11 SERPINI2 MOGAT2 PSMD12 KCNJ14 CYB5B SREK1IP1 PLAAT2
EXT1 CARTPT CA7 HBS1L CSN2 ADH1C FLT3 TRA2A SERPINB13 SYPL1 INHBC PLCXD1 ZNF224 TBXA2R RBBP4 CSNK1G1 FUT1 GEMIN2 MFSD11 DCPH1 UNC5C ABCA12 MRPL18 LYVE1 KCNK10
PPFIBP1 KLHL28 PON3 INPP5B HTR1E DYM KCNA1 OR2B2 OR1F1 TLR2 AP4S1 PIGC MYDGF MCM4 ZNF221 IL18 EPO NPY2R EIF5 MYNN SLC18A1 CTR9 FGL1 FGG PRRG4
SLC35A5 FCAR UGT2B15 EIF5A2 DIP2A DAD1 MED18 GFI1 SPIN1 SCGB1D2 INE1 TRIM22 CELA2B FAABTP HUNK PCDHGB6 UBQLN4 SS18 POLH CCR8 MSTN GPR75 GMNN SP100 HSPA13
RNF125 SRP9 CLCN5 NFAT5 FRMD4A PNMT AK4 KDM5D ZNF701 ATG3 TH MTERF3 ZNF132 MAPK13 IFNGR1 TIMM17A TPH1 SERPINB10 UNG ABCA3 PHLPP2 TBX10 ENPP1 RNF139 PTHLH
NPY6RP UCN EXOC6B GTPBP3 KCNK2 AOX1 AKIRIN1 NAA15 SHB PDCD10 HFE PSG4 HAND2-AS1 AKIP1 ABI3BP ZNF362 RET RFWD3 TAF1B ZNF160 SYCP1 CAB39L NXPE4 SNX29P2 SLC16A7
COIL DNAH2 ZNF665 PNLIPRP2 SIVA1 CDC42EP3 ZNF410 ATP8B4 ADCYAP1R1 CAPZA1 SERPINA5 POM121L2 PTCD2 MRPL58 MASP1 THBS1 ZNF611 KHDRBS2 NIP7 CHGB CETP KRT12 IL37 SNTB1 SSR3
MRPS22 MIS12 HRH2 RHO CCDC30 FAM163A TRIM5 ACSL4 CIAPIN1 AUNIP LAIR1 CEP15 AK2 DERL1 CYSLTR1 ENY2 RAD21 PCMT1 UGT2B28 ZFY TTPAL NPIPB3 SPIB HTR1F OPA3
KRR1 CETN3 MYB
